Gene list: Differentially Expressed Genes In R6/2 LNA-CTG Vs WT LNA-SCB Mice GSE85126
Species: Mus musculus
Database: Enrichr library HDSigDB Mouse 2021
Study: GSE85126
Set type: gene signatures collected for Huntington's disease research
Resource: https://www.hdinhd.org/

Genes (466):
Arg2, Shank3, Tmprss6, Dlgap2, St8sia3, Stmn2, Ngfr, Fndc9, Zmat4, Secisbp2, Npas1, Camk2a, Neto2, Actn2, Bst1, Cpne2, Cyld, Htr2a, Rasd2, Trib1, Gpd1, Fam163b, Crebzf, Tnfrsf4, Git2,
Il4i1, Nrtn, Kcnj14, Camk1g, Camkk2, Stac2, Chat, Dgat2l6, Tle6, Pdzd2, Drd4, Plk5, Pdp1, Siglecl2, Sohlh1, Chrdl2, Adcy5, Nagk, Tgm2, Elmod1, Lin28b, Ccm2, Tle2, Tdrp, Noxred1,
Slit3, Tmem35a, Gpr26, Tbkbp1, Sec14l3, Crlf1, Cyria, Tesc, Pitpnm2, Itga11, Arid3b, Trh, Insyn2b, Syt2, Tnnt2, Rspo1, Acp5, Lrrn3, Macrod1, Dclk1, Wfs1, Adamts19, Gdpd5, Vps37d, Slc44a5,
Myt1l, Kcnq3, Gpr12, Smoc1, Rgs11, Flrt3, Tox3, Ppp1r1a, Kcnc1, Thsd7a, Plekhs1, Gpr88, Ifitm10, Itpka, Asb16, Ppp1r9a, Cacnb2, Traip, Serpind1, Tcap, Ajap1, Syne1, Slc4a4, Tpm2, Tmem183a,
Adgrg3, Shisa7, Septin5, Ift22, Copg1, Ccdc177, Tnfrsf25, Camkk1, Pvalb, Dusp13, Dysf, Tnfrsf13c, Sfmbt2, Mab21l2, Chrna7, Hrk, Gabrd, Cish, Per1, Wfikkn1, Lrrc10b, Wnk4, Vwa1, Kdm4b, Dmkn,
Lrrtm1, Gsg1l, Mocos, Fxyd6, Rbp4, Slc9a5, Rragd, C1qtnf12, Il17rc, Rgs7bp, Pard3, Ppp1r1b, Slit1, Islr2, Lrrk2, Dzip1, Scgb3a1, Smim24, Gpr34, Arhgap17, Lipa, Acvrl1, Sprr1a, Nefh, Nrn1l,
Atad2b, Cox6a2, Jcad, Ntng1, Scube3, Gpr52, Wt1, Slc5a11, Hpca, Hlf, Camk4, Elapor1, Pcdh20, Etnppl, Mmp27, Dok3, Adcy9, Itpr1, Pde3b, Slc35f3, Gipc2, Epb41l4b, Rab37, Aldh1a7, Fst,
Kash5, Socs2, Plcb1, Arhgef39, Tmprss9, Igfbp6, Serpine1, Pcdh19, Cabp1, Vdr, Ppp3ca, Rgs4, Acvr1c, Rgs9, Sema4a, Plekhg4, Cfp, Mex3a, Cnr1, Tmem121b, Lingo3, Akt3, Wnt8b, Amhr2, Smarca1,
Slc24a4, Kcnab3, Mei1, Krt10, Sec14l1, Pradc1, Atp6v1c2, Slc1a2, Olfm1, N4bp3, Baiap2, Trank1, Musk, Fam110d, Klk8, Coch, Fbxl16, Krtap20-24, Sumo3, Kalrn, Kcns2, Rhobtb2, Gpx6, Tamalin, Hspb3,
Ppp1r16b, Camk2n1, Hras, Lag3, Pitpnm3, Rbfox1, Gdf1, Cldn11, Rapgefl1, Rasgef1a, Hrh3, Sox11, Caprin2, Pcp4, Ptpn7, Tcerg1, Bhlha9, Syndig1l, Osbpl5, Adra2c, Grifin, Ly6h, Plat, Efhd1, Zfpm1,
Pwwp2b, Stk32a, Tspan2, Inhba, Trib3, Gprin3, Echdc2, Aff3, Adam8, Pf4, P3h1, Pde1b, Thbs3, Cpne5, L3mbtl3, Slc1a5, Arhgef7, Sbsn, Ece2, Epha10, Thbs4, Abi3bp, Htr2b, Pou6f2, Itga9,
Guf1, Klf2, Htr2c, Slc38a8, Atp2b2, Ahi1, Cys1, B3gnt2, Sox4, Lynx1, Chn1, Cox6b2, Inf2, Zdbf2, Inpp5j, Sema7a, Ahnak2, Vrk1, Pram1, Inka2, Ankk1, Fahd2a, Ppl, Rnd3, Ano3,
Klf16, Penk, Gadd45b, Scn4b, Plekhg5, Fam78a, Dleu7, Pgam2, Armcx6, Zp1, Grin3b, Ppp6r1, Dcx, Hs3st4, Cpne9, Grpr, Jsrp1, Nptx2, Gnb5, Lypd6b, Agt, Ptpn5, Cracdl, Ctxn1, Slc15a2,
Upb1, Adora2a, Pwwp3a, Cdh4, Ddit4l, Acy3, Hbegf, Mobp, Ddn, Kcnh4, Ankrd35, Fgf3, Atp2b1, Fam240a, Myo5b, Homer1, Rgs14, Ptpro, Nrgn, Deptor, Ngef, Camk2b, Npas2, Mgst2, Pthlh,
Agfg2, Sez6, Frrs1l, Hook2, Prrt3, Phex, Kazn, Tmem116, Cd4, Stab2, Mas1, Gprasp2, Mnmip1, Rasl10a, Slc24a2, Begain, Scn11a, Slc4a11, Il33, Rgs8, Prima1, Slc16a11, Kctd17, Ryr1, Phactr1,
Pxdn, Sox3, Krt9, Mdh2, Rasgrp1, Gpr83, Pfkp, Ppp4r4, Add2, Nupr1, Dusp14, Dusp1, Gpr137b, Gli1, Tob1, Crebbp, Foxp1, Endou, Spata21, Plxdc1, Htr4, Tmod1, Atf6, Chuk, Pcsk2,
Ecm1, Cxadr, Mxd1, Drd1, Ap1s1, Trpc6, Stard10, Pde7b, P2ry12, Marcks, Tgfbr2, Abcc8, Dclk3, Neu2, Chgb, Kcnh3, Sh2d5, Pde10a, Zfyve28, Crabp2, Rin1, Rnf166, Crh, Gdf15, Retn,
Rnf207, Spata1, Mybpc3, Rem2, Col9a2, Drd2, Ier5l, Rarres1, Isl1, Kcnt1, Arpp21, Fbln5, Slc18a3, Sack1e, Pld6, F7, Coa5, Slc1a6, Gal, Aoc1l1, Ccl25, Crocc, Ccnd2, Gpr6, Grem1,
Odf4, Grin2a, Gng3, Gnal, Pif1, Slc8a2, Ankrd23, Slc34a3, Pcdhb19, Bcr, Ackr2, Myh7b, Lcat, Vsig8, Las1l, Grm4
